Organism: Mus musculus
Source: Enrichr library RNAseq Automatic GEO Signatures Mouse
Set type: genes differentially expressed between conditions of a GEO RNA-seq study

Up-regulated or higher (250):
Abracl Abtb3 Acot9 Acoxl Actbl2 Actn2 Adgre5 Adgrg1 Adgrg5 Adora2a Ahcyl1 Aopep Apol7e Arl15 Arl6ip1 Arnt2 Arsb Baiap3 BC094916 Bcl2a1b Bcl2a1d Bcl2l11 Ca5b Camk2n1 Casp3
Ccl1 Ccl3 Ccl4 Ccl5 Ccr2 Ccr5 Cd160 Cd226 Cd38 Cd7 Cd86 Cdc42ep3 Cdkn2a Chst11 Chsy1 Ckb Cldnd2 Cnot12 Coro2a Coxfa4l3 Crot Crtam Csf1 Cst7 Ctla2a
Ctsd Ctsw Cxcl13 Cxcr6 Cysltr2 Cyth3 D630039A03Rik Ddx28 Dennd4a Dennd5a Dock5 Dusp6 E130308A19Rik Ech1 Edaradd Egr2 Eif4e3 Entpd1 Eps8l3 Etfb F2r F2rl2 Fasl Fat4 Fes
Fgl2 Fhl2 Furin Gabarapl1 Gbp10 Gbp3 Gbp4 Gbp6 Gbp7 Gcg Rgs16 Gem Gimap4 Gimap7 Glcci1 Glrx Gm12250 Gm6637 Gm8818 Gpr171 Gpr174 Gpr65 Gstm5 Gvin-ps2 Gvin-ps4
Gzmb Gzmk Havcr2 Hdac11 Hid1 Hip1 Hopx Ica1 Id2 Ier5l Ifit1bl1 Ifitm10 Ifng Igtp Ikzf3 Il10 Il12rb1 Il12rb2 Il18rap Il1rl1 Il20ra Ildr1 Insrr Ipcef1 Itga1
Itgal Itgb2 Itih5 Itm2b Jaml Kcnk5 Klf9 Klra3 Klrb1f Klrg1 Lag3 Lamb3 Lamc1 Lax1 Lgals3 Litaf Ly6c2 Ly6g5b Lzts1 Mdfic Mical2 Mmd Ms4a4b Ms4a4c Mt3
Mtmr1 Mx1 Nabp1 Ndfip2 Nedd9 Nkg7 Nod1 Nrgn Nsmaf Osbpl3 Pacsin1 Padi2 Pdcd1 Pdgfb Peak1 Pfkp Phactr2 Picalm Plac8 Plek Plekhf1 Pofut2 Ppm1j Ppp1r16b Ppp3ca
Ppp3cc Prdm1 Prf1 Ptms Ptp4a3 Ptprk Pvrig Pxn Rai14 Rap2a Rasd2 Rasgef1a Rcn1 Repin1 Rgs3 Rhbdf2 Rhoc Rhoq RP23-145I16.3 Rtkn Selenon Sema4a Sephs2 Serpina3f Serpina3g
Serpinb6b Serpinb9 Serpine2 Spp1 Sh3bp2 Slamf1 Slamf7 Slc16a3 Slc16a6 Slc28a2 Slc2a3 Smim3 Smpdl3b Snx9 Spata13 Sptbn2 St3gal3 Stk24 Sub1 Sulf2 Synpo2 Sytl2 Sytl3 Tacc2 Tbc1d2b
Tbx21 Tesc Thy1 Tm6sf1 Tmem135 Tmem163 Tnf Tnfrsf1a Tnfrsf1b Tnfrsf9 Tnfsf10 Tpi1 Trbv12-1 Trim16 Trp53i11 Txnrd1 Ubash3b Ube2g2 Unc5cl Vamp5 Wdr95 Wnt10b Xcl1 Zeb2 Zfp683

Down-regulated or lower (250):
1110032F04Rik, 2510009E07Rik, 5031439G07Rik, Abca13, Abca3, Ablim1, Acot11, Acsl3, Actn1, Acvr2a, Adcy6, Aff3, Aicda, Akap12, Als2cl, Ampd3, Ankrd13b, Apobec1, Ar, Areg, Arfgef3, Arhgap5, Arhgef11, Arl5c, Armcx2,
Arrdc4, Asap1, Atp1b3, Axin2, Basp1, Batf3, Bcl2, Bicdl1, Btla, Bzw2, Calcrl, Camk2d, Capn3, Castor1, Ccdc184, Ccdc88a, Ccn5, Ccr6, Ccr7, Cd2ap, Cd300a, Cd74, Cdk5r1, Cebpa, Cep290,
Ces2c, Ces2d-ps, Ciita, Clec4a4, Clnk, Cmpk2, Ccr4, Cnr2, Csf2ra, Ctsl, Ctss, Ctsz, Cxcr5, Cyp2s1, Cysltr1, D430019H16Rik, Ddr1, Dennd2d, Dennd3, Dgka, Dll1, Dnaaf11, Dnajc6, Dnase1l3, Dscam,
Ebi3, Faah, Fam184b, Fam43a, Fasn, Fbn2, Fcgrt, Fcrl1, Fhip1a, Flnb, Fos, Foxk1, Gab2, Gata3, GM20388, Gm34727, Gm8891, Gp2, Gpr35, Grik5, H2-Aa, H2-Ab1, H2-DMb2, H2-Eb1, H2-Oa,
H4c17, Hdac10, Hectd2, Hey1, Cpd, Hspa1a, Hspa1b, Htr7, Ica1l, Idh2, Ifi27l2a, Ifi30, Ifitm2, Ifngr2, Igf1r, Igfbp4, Ikbke, Il13, Il17rb, Il1r1, Il22, Il6ra, Il9r, Insr, Irs2,
Izumo1r, Kcna2, Kcnmb1, Kcnn4, Kctd15, Kif13a, Kif1b, Kit, Klf2, Klf3, Klf4, Klrb1b, Kynu, Lama5, Lamp1, Ldlrad4, Ldlrap1, Lif, Lratd1, Maff, Map3k9, Map4k4, Mapk11, Mast4, Mctp1,
Mdn1, Mgat5, Mgst2, Mical3, Nav2, Nckap5l, Ncoa7, Nebl, Nfix, Nme4, Ear2, Nrp1, Nsg2, Oaf, Oasl2, Id3, Pawr, Pcsk1, Pde2a, Pdlim1, Pdlim4, Pgap1, Phldb1, Pik3r2, Plagl1,
Plcb4, Plin3, Plxna3, Polg, Pou2af1, Prxl2a, Psd2, Ptgir, Pxdc1, Rbpj-ps3, Rere, Retreg1, Zfp36, Rnf144a, Rnf19a, Rnf213, Rnf32, Rragd, Rreb1, S1pr1, Satb1, Scin, Scml4, Selenop, Sell,
Sema4f, Septin8, Sh2b3, Sh2d1b1, Sh3bp5, Sidt1, Slamf6, Slc16a5, Slc17a9, Slc2a6, Slc43a1, Slc7a10, Slfn5, Smco4, Socs3, Sostdc1, Spi1, Spint2, Spsb1, Ssh2, Sspo, St6gal1, St6galnac1, Stk38, Stra6,
Synpo, Taf4b, Tbc1d30, Tcf7, Tdrp, Tespa1, Tgm2, Tiam1, Tle1, Tlr1, Tnc, Tnfsf11, Tnfsf8, Treml2, Tspan13, Ttn, Upp1, Usp28, Vav2, Wdr12, Whrn, Zbtb46, Zfp516, Zfp710, Zscan10

Gene set: Ifnγ Producing Non-Producing Chronic GSE114346 1
Study: GSE114346
